BRD-K27665173_PDGF Receptor Tyrosine Kinase Inhibitor I_HA1E_24.0_h_10.0_um
Homo sapiens, Harmonizome dataset LINCS L1000 CMAP Signatures of Differentially Expressed Genes for Small Molecules

Set type: small molecule perturbation
Association: gene-small molecule associations by differential expression of gene following small molecule perturbation
Measurement: gene expression by L1000 assay

Increased expression (58):
PHGDH, ABCC3, CD163, H2BC5, EPAS1, NUPR1, PFKM, TGFA, ALDH1A1, ASNS, GRN, TMEM158, SLC6A8, SLC39A8, ENO2, LITAF, COL4A5, GALC, OPN3, TRD, AKR1C2, CA12, FTH1, DDIT4, LGALS8,
KCNJ2, FCGRT, TPD52L1, ABCA1, ZNF274, VEGFA, GSDME, MYL6B, SHMT2, TRDV3, MAOA, CD14, NELL2, VLDLR, CCL20, COXFA4L2, GCLC, SPINT2, CDC50B, CXCR4, H1-2, TNFRSF21, KYNU, PIK3CA, IGFBP2,
SLC7A11, EFNB2, NT5DC2, TRIB2, HPGD, CAMK2N1, DHRS3, 1060P11.3

Decreased expression (94):
ACOT9, ADAM12, ADD3, AK4, AKAP12, ALDH1A3, AOX1, ARHGAP29, ATF3, ATP6V0E1, BEX1, CAVIN3, CBR3, CCL2, CCND2, CDH2, CHRDL1, CILP, COL14A1, CRISPLD2, CRYAB, CXCL12, CXCL14, DCN, DDX21,
DEFB1, DHCR24, DHRS2, DKK3, DPYSL3, EDNRB, EGR3, EIF5A, ELK3, F3, FBLN2, FBN1, FDFT1, FERMT2, GAS1, GATM, GBP1, GLIPR1, GPC3, HAS2, HMGCR, HMGCS1, ID4, IDI1, IER3,
IGF1R, INSIG1, ITGBL1, JPT1, KLF2, KLF6, LDLR, LMCD1, LOX, LPL, LRRC17, MCUR1, MICAL2, MOK, MRPS30, MSMO1, NFKBIA, PSMG1, PVALB, RAB11FIP1, RPL27A, RPL37A, RPL38, RPS11, S100A10,
S100A2, SC5D, SERPINE1, SLC19A2, SMS, SORD, SOX9, SPARC, SPINK1, SPON1, THBS2, THY1, TIMP2, TIMP3, TM4SF1, TSPAN8, TUBA4A, TYRP1, VCAN
